CRCGN017_MCF10A.TP53.M_24H:J02
Homo sapiens, Harmonizome dataset Carcinogenome Chemical Perturbation Carcinogenicity Signatures

2-chloro-p-phenylenediamine sulfate 33.27 um perturbation at 24 h in MCF10A.TP53.M (Carcinogenome)

Set type: small molecule perturbation
Association: gene-small molecule perturbation associations by differential expression of gene following small molecule perturbation
Measurement: gene expression by L1000 assay

Increased expression (26):
STAP2 ABHD6 TXNRD1 ACAA1 DHRS2 HMOX1 MLLT11 AGR2 TRIM13 SPANXA1 TIPARP SYNGAP1 NUCB2 GCLM DNAJB14 DACT1 BEX4 SQSTM1 SMC3 NUP54 CENPE VOPP1 LAMTOR3 SEC24B POLD4
TRIM16

Decreased expression (45):
CCNB2, CCDC86, POLR2I, DERA, WASHC4, SCYL3, PSMB8, THAP11, PTGER2, RNF111, XPNPEP1, TCP11, PSENEN, TBCB, BACH2, BSCL2, GALNS, H2AJ, POU4F1, PCDHGA5, PRUNE2, ASRGL1, HAUS5, ZBTB39, RAG1,
CEP72, OTUB2, GOLGA6B, TUBGCP5, CD81, SCD5, LINS1, CHIA, TAF7L, RBMXL2, VPREB1, LDHAL6B, SNX1, PARP6, CCDC7, PHOX2B, FAIM2, SARS2, RUBCNL, HTR1E
